6hr metformin
Rattus norvegicus, Enrichr library TG GATES 2020

Set type: genes differentially expressed in rat or human cells and tissues after a compound
Resource: https://toxico.nibiohn.go.jp/english/

Genes (129):
4933427D14Rikl, Abcb1a, Abcc2, Abcc3, Abtb3, Aldh1l1, Apob, Arhgap26, Arhgef26, Asl, Aspg, Atp1b1, Axin2, Btg2, Ccng2, Cdadc1, Cgrrf1, Cobl, Crem, Cryl1, Cyp17a1, Cyp26b1, Dhcr7, Dhrs3, Dimt1,
Dtx3l, Enc1, Entpd5, Eri2, Esrrg, Extl1, Fasn, Fdft1, Fdps, Fgf21, Fh, Fhip2a, Flad1, Fmo3, Fzd1, Gadd45a, Gadd45b, Got1, Gsta3, Gucy1b2, Gys2, Hacl1, Hamp, Hdhd3, Hes6,
Hmgcr, Hmgcs1, Hnrnpm, Hsp90b1, Idi1, Ier3, Ifit2, Igf2bp3, Igtp, Isg20, Kif16b, Klf11, Klhl25, Lama3, LOC100911033, LOC102554026, Lyst, Mapkapk2, Mcm10, Mdh1, Mgam, Mrpl47, Mvd, Nampt, Nat8,
Ncald, Ndufaf4, Nfe2, Nmnat3, Nnmt, Nudt4, Oaf, Osbpl11, Otub2, Paip1, Pcsk9, Pde4b, Pik3r1, Pip4p2, Pkdcc, Pla2g12a, Plin2, Ppm1k, Ppm1l, Ppp1r3b, Ppp2r2b, Pptc7, Rab30, Rcan1, Reep6,
Rnf213, Rtn4rl1, Scly, Sds, Shank2, Sirt3, Slc13a4, Slc22a5, Slc25a25, Slc25a42, Slc26a1, Slc41a2, Smagp, Sorl1, Spice1, Sqle, Suds3, Timm9, Tiparp, Tmem106b, Tob1, Tor3a, Tpst1, Tspyl4, Tubb2a,
Ubac1, Urad, Usp18, Wsb1
